Organism: Homo sapiens
Source: Enrichr library LINCS L1000 Chem Pert
Set type: genes differentially expressed after treatment with a drug or compound
Resource: https://clue.io/

Up-regulated or higher (92):
- ABHD4 (abhydrolase domain containing 4, N-acyl phospholipase B)
- ACLY (ATP citrate lyase)
- ADAM10 (ADAM metallopeptidase domain 10)
- ADD3 (adducin 3)
- ADH5 (alcohol dehydrogenase 5 (class III), chi polypeptide)
- ADI1 (acireductone dioxygenase 1)
- AKR1C2 (aldo-keto reductase family 1 member C2)
- ALDH7A1 (aldehyde dehydrogenase 7 family member A1)
- ALG8 (ALG8 alpha-1,3-glucosyltransferase)
- ARID5A (AT-rich interaction domain 5A)
- ASGR1 (asialoglycoprotein receptor 1)
- ASRGL1 (asparaginase and isoaspartyl peptidase 1)
- ATP2C1 (ATPase secretory pathway Ca2+ transporting 1)
- AURKA (aurora kinase A)
- BCAP29 (B cell receptor associated protein 29)
- BEX4 (brain expressed X-linked 4)
- BHMT2 (betaine--homocysteine S-methyltransferase 2)
- BRAP (BRCA1 associated protein)
- BUB1 (BUB1 mitotic checkpoint serine/threonine kinase)
- C5 (complement C5)
- CA12 (carbonic anhydrase 12)
- CASP1 (caspase 1)
- CBLL1 (Cbl proto-oncogene like 1)
- CCL25 (C-C motif chemokine ligand 25)
- CCNE2 (cyclin E2)
- CCNF (cyclin F)
- CD40 (CD40 molecule)
- CDH3 (cadherin 3)
- CDK10 (cyclin dependent kinase 10)
- CHEK2 (checkpoint kinase 2)
- CLDN11 (claudin 11)
- COL1A1 (collagen type I alpha 1 chain)
- COPS7A (COP9 signalosome subunit 7A)
- CORIN (corin, serine peptidase)
- CPA4 (carboxypeptidase A4)
- CROCC (ciliary rootlet coiled-coil, rootletin)
- CYB5A (cytochrome b5 type A)
- CYP2J2 (cytochrome P450 family 2 subfamily J member 2)
- CYP2W1 (cytochrome P450 family 2 subfamily W member 1)
- DAG1 (dystroglycan 1)
- DIPK2B (divergent protein kinase domain 2B)
- DNMT3L (DNA methyltransferase 3 like)
- DTL (denticleless E3 ubiquitin protein ligase adapter)
- ECEL1 (endothelin converting enzyme like 1)
- EIF4EBP1 (eukaryotic translation initiation factor 4E binding protein 1)
- EPN2 (epsin 2)
- EPOR (erythropoietin receptor)
- ESR1 (estrogen receptor 1)
- EZH1 (enhancer of zeste 1 polycomb repressive complex 2 subunit)
- FABP5 (fatty acid binding protein 5)
- FAM184A (family with sequence similarity 184 member A)
- FBN1 (fibrillin 1)
- FETUB (fetuin B)
- FOXRED2 (FAD dependent oxidoreductase domain containing 2)
- FSCN1 (fascin actin-bundling protein 1)
- FZD7 (frizzled class receptor 7)
- GABBR2 (gamma-aminobutyric acid type B receptor subunit 2)
- GADD45B (growth arrest and DNA damage inducible beta)
- GALNT1 (polypeptide N-acetylgalactosaminyltransferase 1)
- GDI2 (GDP dissociation inhibitor 2)
- GTSE1 (G2 and S-phase expressed 1)
- GUCY1B1 (guanylate cyclase 1 soluble subunit beta 1)
- GUCY1B2 (guanylate cyclase 1 soluble subunit beta 2 (pseudogene))
- HS2ST1 (heparan sulfate 2-O-sulfotransferase 1)
- HUNK (hormonally up-regulated Neu-associated kinase)
- HUS1 (HUS1 checkpoint clamp component)
- KCNK15 (potassium two pore domain channel subfamily K member 15)
- LILRB3 (leukocyte immunoglobulin like receptor B3)
- LOXL1 (lysyl oxidase like 1)
- MAP2K3 (mitogen-activated protein kinase kinase 3)
- MPC2 (mitochondrial pyruvate carrier 2)
- MRM2 (mitochondrial rRNA methyltransferase 2)
- MROH9 (maestro heat like repeat family member 9)
- MVB12B (multivesicular body subunit 12B)
- OGT (O-linked N-acetylglucosamine (GlcNAc) transferase)
- OXA1L (OXA1L mitochondrial inner membrane insertase)
- PCK2 (phosphoenolpyruvate carboxykinase 2, mitochondrial)
- PPP1R14B (protein phosphatase 1 regulatory inhibitor subunit 14B)
- PRKAG2 (protein kinase AMP-activated non-catalytic subunit gamma 2)
- RMC1 (regulator of MON1-CCZ1)
- RNASEH2A (ribonuclease H2 subunit A)
- RPA2 (replication protein A2)
- RRP8 (ribosomal RNA processing 8)
- SLC27A3 (solute carrier family 27 member 3)
- STIMATE (STIM activating enhancer)
- SYNGR3 (synaptogyrin 3)
- THAP11 (THAP domain containing 11)
- TRAPPC3 (trafficking protein particle complex subunit 3)
- TRIM13 (tripartite motif containing 13)
- TUBB6 (tubulin beta 6 class V)
- VEGFA (vascular endothelial growth factor A)
- ZNF862 (zinc finger protein 862)

Down-regulated or lower (111):
ABCC8, ABCF2, ABI2, ACTL7A, ADO, AFF1, ALG12, AMACR, APEH, APOA1, APOE, AQP1, ARHGAP25, ARHGEF16, ARID3B, ARSD, ASMT, ATAD2, ATG3, ATP2B1, ATP6V0A1, ATP8B2, ATP9A, AURKA, B9D2,
BABAM2, BAD, BCLAF1, BHLHE40, BLCAP, CA4, CACNB1, CAPNS1, CAPRIN1, CCDC81, CCL5, CCND1, CD58, CDC16, CDKN2D, CFAP410, CHD7, CHRNA4, CLDN7, CLN3, CMA1, COL10A1, COPE, CPNE6, CRYZ,
CTAG2, CTNNA1, CYP2A6, DDX31, DNAI2, DPM3, EDRF1, EFNA4, EIF2B3, ELF4, ERC2-IT1, ERVMER34-1, FERMT2, FGF8, FOSL1, FRMPD4, GABRR2, GAPDH, GGA1, GRN, GSTM1, GTF3C2, HDAC6, HERC4, HIF3A,
HLA-DMA, HS6ST1, HTR5A, HTT, IGFBP1, IGFBP2, IKBKB, ILK, IPO9, KIAA0319L, KIFBP, KYAT3, LINC01565, LSR, MACF1, MAPKAPK5, MAPKBP1, MMP1, MYDGF, NALF2, NPRL3, NUP133, OR2W1, PIGB, POP4,
PRPF18, PTPN21, RBM6, RNMT, SHC1, SLC5A6, SOS2, SUB1, TCERG1, WASF3, XBP1

Gene list: CPC016 SKB 24H-pd 198306-10.0
